Organism: Homo sapiens
Source: Harmonizome dataset CM4AI KOLF21J CRISPRi Gene Perturbation Atlas
Set type: gene perturbation
Association: gene-gene perturbation associations by differential expression of gene A following perturbation of gene B
Measurement: gene expression by RNA-seq

Increased expression (236):
UPB1, HPSE, RAD51AP2, SNPH, RASD1, ASMT, SPEF1, ANXA8, MAGED4, MCF2, RGS22, HIGD1B, ACMSD, SLC14A1, ZNF497, SP6, ZNF99, COX8C, NUDT18, ECT2L, CFAP53, CORO6, NEB, NCCRP1, OR9H1,
SLC35G5, PCDHB9, SIX1, SSTR1, NYAP2, TNFRSF6B, CTRL, CTRC, SCG2, TP73, HRH1, SLC6A7, ELF4, FGF22, AKAP5, HORMAD1, C8orf48, C1orf141, SHISA7, PAX7, RGPD6, OXCT2, PTDSS2, LGR5, MUC22,
PTGER4, HAS1, GPR22, VSTM2A, UCP3, MTTP, CACNA1F, S100A3, MEI1, MSC, TAS2R1, CRYGA, KRABD1, CES4A, GBP4, AVPR1B, SLC2A7, RSPH4A, NHLH1, ZNF446, CD70, FAM228A, SLC22A1, GGTA1, SMIM41,
CIMAP2, CIROZ, LOC114841035, SPATA31H1, PNMA6F, APP-DT, MAP3K4-AS1, DIPK1C, RNF227, CFAP100, SYT15, LTF, CELA2A, TMIE, TFPI, RHOXF2, GDA, ACTL10, PVRIG, TNFRSF18, CPED1, MICAL2, KBTBD11, STAC, CLDN9,
CCR9, FAM186B, ESR1, HSPB6, PDE1B, TLR7, ULBP1, BBS5, IRF4, CLDN5, SYCP2, IL6R, EBF4, AQP4, ARR3, HHLA2, MCM8, AKNAD1, C16orf78, COX6A2, FIBIN, LMOD2, C11orf91, CST1, LCNL1,
CCDC154, GFI1B, CCL26, KCNK4, BRDT, NIM1K, SHOX2, CNTF, EFCC1, CCDC184, CDK20, CISH, KLHL10, C11orf42, KCNA5, ARHGAP40, TTC29, TEX26, CFP, CFB, NUDC, FCRLB, PDCD1LG2, DHH, CER1,
HOPX, EGR3, PTPN20, PRR35, CEL, ZC3H12D, ZGLP1, NLRP14, TRPM2, NMUR1, CD80, PRAP1, CAMK1G, B3GNT9, MEIG1, R3HDML, SPINT4, IL17B, CBR3, SLC51B, TEX38, NAT16, TMPRSS13, PRSS50, SCGB1A1,
PLGLB1, HSF5, LDHC, CHD5, CEACAM16, BHMT2, PRSS54, KRTDAP, LAMP3, ANKRD30BL, CELF1, NDEL1, TFCP2L1, CPT1B, HMG20B, CPXM1, HES2, SH2D4B, NDUFAF7, P2RY11, CCT6B, MEOX2, ZNF626, ELF2, FDPS,
RWDD1, SHMT1, PRH1, MAP3K2, FRMD6, STMN3, RNF149, TARS1, PIK3R1, FAM107B, EAF2, ATP1B3, HMCES, PID1, TMEM192, AMMECR1L, GFOD2, CAMK1, CDCA4, ACACA, PITRM1, PLOD3, VPS51, XPOT, PRICKLE1,
NECTIN3, NFATC4, CCDC51, BAK1, CEP97, COL11A1, RDX, PDCD6IP, VMA12, SLC9B1, HSD17B10

Decreased expression (125):
ZNF599 SNAI1 XK CRB2 CCKBR GPRC5C SLC41A2 SPRYD3 SMYD5 H4C6 ARRDC2 ARRDC3 ADAMTSL4 RFPL2 ARSJ ZNF43 APLN HES3 PEX11B CRIP2 DNAAF3 ARHGEF25 ARHGEF6 MADCAM1 SPCS3
VPREB3 DAND5 ACKR4 GRHL1 CBLN1 ZNF639 TNS1-AS1 TOP3A MYH10 NBPF14 SKIC2 NPIPA6 ZFP28 SLC60A1 MEI4 SRM MS4A6E ARHGDIG TAS2R30 E2F2 IFITM2 TMEM229B LIPT2-AS1 EID2B GNG5
RPS7 DCAF12L1 TRMT2A SMIM24 SYPL2 GLOD4 CRYBB1 FBXL22 TSLP NFATC1 PRKG2 INSL3 CSPG5 SLC22A31 ZNF540 RNF214 NAALADL2 HNRNPF RPS16 CNTNAP5 ADPRM CDH23 ZNF585B MKS1 FAHD1
RPL27 RPS9 R3HDM4 EHMT2 SEPTIN5 TMEM60 CCDC7 PLEKHA6 NFKBIL1 RASA1 CHCHD10 SPIRE2 FIGNL1 ARAF COMMD10 URGCP PHF1 SCUBE1 PMM1 MSH2 C1RL HSF2 RPL29 OBI1 MDM4
RPS20 ATP5F1A TUSC2 PLXDC2 ARHGAP31 RABGGTB KIF14 DEPTOR SORBS3 PANX1 POMP KDM4D SETD1B CCP110 ABHD17A HEATR3 H2AZ2 GATAD2B HDDC2 ANP32A KIF4A WASF2 MAPK9 RHOH TTF2

Set: HGS
hepatocyte growth factor-regulated tyrosine kinase substrate. The protein encoded by this gene regulates endosomal sorting and plays a critical role in the recycling and degradation of membrane receptors. The encoded protein sorts monoubiquitinated membrane proteins into the multivesicular body, targeting these proteins for lysosome-dependent degradation. [provided by RefSeq, Dec 2010] (NCBI Entrez Gene Database, 9146)
